LJP006 HCC515 24H-palbociclib-1.11
Homo sapiens, Enrichr library LINCS L1000 Chem Pert

Set type: genes differentially expressed after treatment with a drug or compound
Resource: https://clue.io/

Up-regulated or higher (54):
- ADIRF (adipogenesis regulatory factor)
- EHD3 (EH domain containing 3)
- WLS (Wnt ligand secretion mediator)
- DDX17 (DEAD-box helicase 17)
- FMO2 (flavin containing dimethylaniline monoxygenase 2)
- SPATA20 (spermatogenesis associated 20)
- CYP4B1 (cytochrome P450 family 4 subfamily B member 1)
- CDK6 (cyclin dependent kinase 6)
- CHGB (chromogranin B)
- CD44 (CD44 molecule (IN blood group))
- SCGB2A2 (secretoglobin family 2A member 2)
- REXO2 (RNA exonuclease 2)
- TGFBR2 (transforming growth factor beta receptor 2)
- GSTM3 (glutathione S-transferase mu 3)
- XIST (X inactive specific transcript)
- PECAM1 (platelet and endothelial cell adhesion molecule 1)
- DHCR24 (24-dehydrocholesterol reductase)
- C3 (complement C3)
- TACSTD2 (tumor associated calcium signal transducer 2)
- EGFL6 (EGF like domain multiple 6)
- PALLD (palladin, cytoskeletal associated protein)
- H2AC6 (H2A clustered histone 6)
- TBX3 (T-box transcription factor 3)
- TXNIP (thioredoxin interacting protein)
- ETV1 (ETS variant transcription factor 1)
- H2BC5 (H2B clustered histone 5)
- WFDC2 (WAP four-disulfide core domain 2)
- MEF2C (myocyte enhancer factor 2C)
- ANXA10 (annexin A10)
- CD59 (CD59 molecule (CD59 blood group))
- LDOC1 (LDOC1 regulator of NFKB signaling)
- TIMP3 (TIMP metallopeptidase inhibitor 3)
- ST3GAL5 (ST3 beta-galactoside alpha-2,3-sialyltransferase 5)
- KCNMA1 (potassium calcium-activated channel subfamily M alpha 1)
- GPX1 (glutathione peroxidase 1)
- MXRA5 (matrix remodeling associated 5)
- ADARB1 (adenosine deaminase RNA specific B1)
- CAST (calpastatin)
- UCP2 (uncoupling protein 2)
- TPM2 (tropomyosin 2)
- NRP1 (neuropilin 1)
- KRT7 (keratin 7)
- PFKL (phosphofructokinase, liver type)
- IDUA (alpha-L-iduronidase)
- GPX3 (glutathione peroxidase 3)
- MTSS1 (MTSS I-BAR domain containing 1)
- TM4SF1 (transmembrane 4 L six family member 1)
- BEX1 (brain expressed X-linked 1)
- KRT13 (keratin 13)
- LTA4H (leukotriene A4 hydrolase)
- GPX2 (glutathione peroxidase 2)
- APOD (apolipoprotein D)
- KRT19 (keratin 19)
- TCN1 (transcobalamin 1)

Down-regulated or lower (139):
ANP32E ANPEP APOBEC3B ASF1B ASPM ATAD2 AURKA AURKB BARD1 BIRC5 BRCA1 BUB1 BUB1B CCNA2 CCNB2 CCNE2 CCNF CDC20 CDC25B CDC45 CDC6 CDCA3 CDCA4 CDCA8 CDK1
CDKN1A CDKN3 CDT1 CENPA CENPE CENPF CENPN CENPU CEP55 CXCR4 CYP1B1 DBF4 DEPDC1 DHFR DLGAP5 DSCC1 DTL E2F8 ECT2 EPCAM ESPL1 EXO1 EZH2 FANCI FBXO5
FEN1 FOXM1 GINS1 GINS2 GPNMB GRB7 GTSE1 H2AX H2AZ2 HJURP HMGB1 HMGB2 HMMR HOXB7 IMPA2 KIF11 KIF14 KIF15 KIF18B KIF20A KIF23 KIF2C KIF4A LIG1 LMNB1
LMNB2 MAD2L1 MCM10 MCM4 MCM6 MELK MKI67 MYBL1 MYBL2 NCAPD2 NCAPG NCAPG2 NCAPH NDC80 NEIL3 NEK2 NUSAP1 OIP5 PBK PCLAF PLK1 PLK4 POLE2 PRC1 PSRC1
PTTG1 RACGAP1 RAD21 RAD51 RAD51AP1 RFC2 RFC3 RFC4 RFC5 RNASEH2A RRM1 RRM2 RUBCNL SHCBP1 SLC7A5 SMC2 SMC4 SPAG5 SPC25 STIL STMN1 SUV39H1 TACC3 TIMELESS TK1
TMEM106C TMPO TOP2A TPX2 TRIP13 TROAP TTK TYMS UBE2S USP1 VRK1 YKT6 ZWILCH ZWINT
